Organism: Homo sapiens
Source: Harmonizome dataset Tahoe Therapeutics Tahoe 100M Perturbation Atlas
Set type: drug perturbation
Association: gene-drug perturbation associations by differential expression of gene following drug perturbation
Measurement: gene expression by RNA-seq

Increased expression (100):
VIM, AKAP12, SMAD3, GPRC5A, NAV2, RPS12, EFNA5, SOD2, FAM13A, CXCL8, PRELID2, RBMS3, KDM2A, HSP90AB1, RPL37A, NGLY1, TAS2R14, RUNX1, GOLGA4, RICTOR, HIVEP2, ITGA2, ZFP36L1, FBXL13, UACA,
PICALM, FNDC3B, UBA6, EIF3B, AKAP13, USP34, ANKRD36, PRRC2C, AGAP1, RPS3, DOCK5, AKAP9, SIK3, FAM107B, ANKRD11, ATXN1, ASCC3, YEATS2, TRIO, OGA, BACE2, TGM2, MAP2K1, PDGFA, CTNND1,
LRRC49, ZNRF1, LRRFIP1, RPS17, SIPA1L1, GBE1, PRKAR1B, ZBTB20, ANGPTL4, PDK3, KTN1, ELP2, ECPAS, MYO1B, VMP1, RPS19, THOC2, MINDY2, HIF1A, ANKIB1, WDPCP, RPLP1, RPS6, TMTC2, PTBP2,
POM121, FAM3C, CAMK2D, HERC4, MAP4K4, SS18, OFD1, FLNB, RHBDF2, TAF1D, OPTN, AVL9, VEGFA, ZNF292, HIVEP3, PTPN14, SRGAP1, TPR, RAD51B, FBXW7, ZCCHC7, CXCL5, BCKDHB, USP24, CENPF

Decreased expression (100):
- GAPDH (glyceraldehyde-3-phosphate dehydrogenase)
- FN1 (fibronectin 1)
- HSPA5 (heat shock protein family A (Hsp70) member 5)
- LOX (lysyl oxidase)
- CD55 (CD55 molecule (Cromer blood group))
- HSP90B1 (heat shock protein 90 beta family member 1)
- FTL (ferritin light chain)
- RBM39 (RNA binding motif protein 39)
- P4HB (prolyl 4-hydroxylase subunit beta)
- AHNAK (AHNAK nucleoprotein)
- GLCCI1 (glucocorticoid induced 1)
- FTH1 (ferritin heavy chain 1)
- PABPC1 (poly(A) binding protein cytoplasmic 1)
- NDRG1 (N-myc downstream regulated 1)
- NRG1 (neuregulin 1)
- PTMA (prothymosin alpha)
- RAB1A (RAB1A, member RAS oncogene family)
- ERO1A (endoplasmic reticulum oxidoreductase 1 alpha)
- IER3 (immediate early response 3)
- EGR1 (early growth response 1)
- CD44 (CD44 molecule (IN blood group))
- CAMK1D (calcium/calmodulin dependent protein kinase ID)
- HMGA1 (high mobility group AT-hook 1)
- IGFBP3 (insulin like growth factor binding protein 3)
- SCD (stearoyl-CoA desaturase)
- CANX (calnexin)
- PDE4D (phosphodiesterase 4D)
- PTGS2 (prostaglandin-endoperoxide synthase 2)
- PSD3 (pleckstrin and Sec7 domain containing 3)
- NTN4 (netrin 4)
- ENO1 (enolase 1)
- PHLDA1 (pleckstrin homology like domain family A member 1)
- H1-0 (H1.0 linker histone)
- RAI14 (retinoic acid induced 14)
- FBXO11 (F-box protein 11)
- RBPJ (recombination signal binding protein for immunoglobulin kappa J region)
- ACTG1 (actin gamma 1)
- PPIB (peptidylprolyl isomerase B)
- ABL2 (ABL proto-oncogene 2, non-receptor tyrosine kinase)
- NCOA7 (nuclear receptor coactivator 7)
- DDIT3 (DNA damage inducible transcript 3)
- ANKRD28 (ankyrin repeat domain 28)
- ABCA1 (ATP binding cassette subfamily A member 1)
- PDIA3 (protein disulfide isomerase family A member 3)
- SYAP1 (synapse associated protein 1)
- LOC112694756 (uncharaterized LOC112694756)
- HDLBP (high density lipoprotein binding protein)
- GNB1 (G protein subunit beta 1)
- CALU (calumenin)
- PCBP2 (poly(rC) binding protein 2)
- ERBIN (erbb2 interacting protein)
- WSB1 (WD repeat and SOCS box containing 1)
- MEF2A (myocyte enhancer factor 2A)
- SPRED2 (sprouty related EVH1 domain containing 2)
- MAP1B (microtubule associated protein 1B)
- YWHAZ (tyrosine 3-monooxygenase/tryptophan 5-monooxygenase activation protein zeta)
- JUN (Jun proto-oncogene, AP-1 transcription factor subunit)
- GNAS (GNAS complex locus)
- MECOM (MDS1 and EVI1 complex locus)
- S100A10 (S100 calcium binding protein A10)
- CLIC4 (CLIC family member 4)
- FOS (Fos proto-oncogene, AP-1 transcription factor subunit)
- LMAN1 (lectin, mannose binding 1)
- MAP1LC3B (microtubule associated protein 1 light chain 3 beta)
- PDIA4 (protein disulfide isomerase family A member 4)
- KDM3A (lysine demethylase 3A)
- PLCB1 (phospholipase C beta 1)
- P4HA2 (prolyl 4-hydroxylase subunit alpha 2)
- COL12A1 (collagen type XII alpha 1 chain)
- NFKBIZ (NFKB inhibitor zeta)
- ANXA2 (annexin A2)
- CDK14 (cyclin dependent kinase 14)
- TRPS1 (transcriptional repressor GATA binding 1)
- UBE2H (ubiquitin conjugating enzyme E2 H)
- SYT1 (synaptotagmin 1)
- BLZF1 (basic leucine zipper nuclear factor 1)
- LGALS1 (galectin 1)
- LTBP1 (latent transforming growth factor beta binding protein 1)
- GPC6 (glypican 6)
- PRR16 (proline rich 16)
- PLEKHA5 (pleckstrin homology domain containing A5)
- CYP1B1 (cytochrome P450 family 1 subfamily B member 1)
- SERPINE2 (serpin family E member 2)
- ENOSF1 (enolase superfamily member 1)
- ATP2B1 (ATPase plasma membrane Ca2+ transporting 1)
- ERRFI1 (ERBB receptor feedback inhibitor 1)
- HBP1 (HMG-box transcription factor 1)
- ITPR1 (inositol 1,4,5-trisphosphate receptor type 1)
- KYNU (kynureninase)
- ABTB2 (ankyrin repeat and BTB domain containing 2)
- TPI1 (triosephosphate isomerase 1)
- RAB7A (RAB7A, member RAS oncogene family)
- ICAM1 (intercellular adhesion molecule 1)
- RNF213 (ring finger protein 213)
- SLC7A11 (solute carrier family 7 member 11)
- UBR5 (ubiquitin protein ligase E3 component n-recognin 5)
- PGK1 (phosphoglycerate kinase 1)
- WLS (Wnt ligand secretion mediator)
- EIF4H (eukaryotic translation initiation factor 4H)
- VRK2 (VRK serine/threonine kinase 2)

Gene set: Pravastatin (sodium)_NCI-H1792
Pravastatin (sodium) perturbation in NCI-H1792 cell line (Tahoe Therapeutics)
